Organism: Homo sapiens
Source: Enrichr library LINCS L1000 Chem Pert
Set type: genes differentially expressed after treatment with a drug or compound
Resource: https://clue.io/

Up-regulated or higher (33):
APEH ATP6V0C BNC2 IGFBP1 OGT PLOD2 PLP1 PLS3 PLSCR2 PLSCR4 PLXDC1 PLXNA1 PLXNB1 PODXL POLR3F POP5 RIMS2 RNASEH2A SIKE1 SLC22A1 SLC22A5 SLC30A10 SLC35E2A SLC38A6 SLC38A7
SNAPC3 SPINK2 SQLE SRC SRGN SRPK3 SSTR3 ZNF10

Down-regulated or lower (23):
ABR, ADAM17, ALDH7A1, B9D2, BTD, CALD1, CALU, CASP5, CHD5, CILP, COPZ1, CSF2RA, DAPK2, DBP, DTNA, EDEM1, GJB3, GUF1, HAVCR1, KRT5, PTPN21, TANC2, ZNF329

Set: CPC020 PC3 24H-BRD-K50002132-10.0
